CYP20A1
Homo sapiens, CM4AI KOLF21J CRISPRi Gene Perturbation Atlas, Harmonizome

Up-regulated genes (271):
MRPL28, RAB41, CEP83, PIRT, ARAF, MYH15, STK3, NTM, UGGT2, PIWIL2, TRIM73, ZNF12, MPL, CXCR6, HTR2A, SPMAP2L, HTR1B, ADAMTS19, RAB5C, SPATA18, SLC39A4, NSF, EIF3E, SIK3, KLHL22,
C5AR1, RFPL1, OAZ3, PIEZO2, KCNK4, SAP25, TFPI, MMP28, PRRX1, ASCL3, RAG2, CLEC20A, IL10RA, ZNF492, SMPD3, WDR18, CCDC38, KCNK3, EFCAB12, SYBU, TRPV6, ATP23, MMRN2, MPZ, LYRM7,
ABCA13, SIGLEC1, VSX1, GIMAP4, ANXA6, DUSP15, ALG11, AMDHD1, CTDSP2, WNT4, FAM221B, PRSS53, PHF2, NYAP2, AADACL4, ARHGEF38, KLK12, TMEM132D, CFAP61, NIM1K, IQCC, CABCOCO1, PARP3, MTNR1B, CCDC89,
SLC6A18, CEND1, PRR4, ERFE, CCDC154, ROS1, EQTN, DPCD, RAB7B, ZNF140, LPIN3, PEX12, TSHR, RIMBP2, PIK3R6, NXPE2, TG, EFEMP2, TGM5, PCDHB3, ASTL, ADAM18, OR2A25, SIX1, DDC,
HMGB4, CNTNAP4, NUP50, HEY1, IL26, DYNLT4, GJB5, SVOP, GAD1, ROBO4, SOX9, RILPL2, MAMLD1, ARL5C, PMVK, CDADC1, CCER2, ZC3H11D, STYXL2, PXMP2, CXorf38, LAPTM5, CCDC137, LOC102723971, RGPD5,
ADGRG3, ASB9, ZNF780A, CD68, SLC22A8, SULT1B1, AADACL3, PRSS22, NUF2, FAM107A, CST7, GEM, TRIM36, ADCY4, GP1BB, SCN2A, EFCAB3, TOMM40L, ASB12, NACA2, ANGPTL7, LOC107986837, IFIT1B, SKIC2, CFAP157,
ANKH, MBD5, CCL5, CTR9, ASMT, BTN1A1, OR13A1, PIH1D2, CHRM4, SNX20, KCNA5, CFAP119, SLC37A2, CHTF8, TDRD6, YME1L1, UCN, OVCH1, SOX18, BTK, HCRT, MSC, C2orf80, PADI3, SRL,
IGFL3, CTSK, MAL2, CYP26B1, CCDC9, EIF5A2, HSPB6, HAPSTR2, GALNT15, TBPL2, KCNE2, OIT3, DMRTB1, SRPRB, SCRG1, GM2A, HEATR9, CEP72, KIF19, PPP2R2D, IL5RA, C4BPA, LGALS2, KIF3A, CD300LG,
IP6K3, NT5E, PPBP, APOL3, KLF2, YIPF5, SPATA3, IL16, ZFYVE28, MEIOSIN, CST1, ZNF648, E2F2, LRIT3, ITGB2, PNOC, CALHM1, GLUD2, KLHL34, GPR85, MISP, ASGR2, CEP85L, SMIM24, OR10A2,
GSTT4, ACKR2, SCNN1G, NBPF12, PATE2, TMEM86B, NPAP1, CTRB1, DLX4, PMCH, C7, H2BC1, LTBP2, C9orf153, AGAP2, CYP2E1, CTAG2, RERGL, MACROD1, SPDEF, VAX2, ASIC3, SHISA7, STARD9, UNC93A,
FOXO3, ASIC4, AXIN2, RHOXF2, ATG16L2, OPRD1, EMX2, SLC4A9, OTOGL, PRICKLE4, RBM38, MAB21L2, BBS9, UTS2B, PGBDF, RPL3L, PNPLA5, KCND3, CFAP54, ALKBH6, PCDHGA2
